# BRD-K29996103

Organism: Homo sapiens
Source: Harmonizome dataset LINCS L1000 CMAP Chemical Perturbation Consensus Signatures
Set type: small molecule perturbation
Association: gene-small molecule associations by differential expression of gene following small molecule perturbation
Measurement: gene expression by L1000 assay

Increased expression (18):
- ACOT9 (acyl-CoA thioesterase 9)
- IKBKE (inhibitor of nuclear factor kappa B kinase subunit epsilon)
- SSX3 (SSX family member 3)
- SNHG14 (small nucleolar RNA host gene 14)
- RAPGEF3 (Rap guanine nucleotide exchange factor 3)
- JAM3 (junctional adhesion molecule 3)
- SLC29A3 (solute carrier family 29 member 3)
- MIR22HG (MIR22 host gene)
- CD1D (CD1d molecule)
- TCTA (T cell leukemia translocation altered)
- HOXA1 (homeobox A1)
- LMAN1L (lectin, mannose binding 1 like)
- TNFAIP2 (TNF alpha induced protein 2)
- SNRPN (small nuclear ribonucleoprotein polypeptide N)
- EIF5 (eukaryotic translation initiation factor 5)
- OR2H2 (olfactory receptor family 2 subfamily H member 2)
- DCAF4 (DDB1 and CUL4 associated factor 4)
- CNTNAP2 (contactin associated protein 2)

Decreased expression (18):
DAXX, DDAH2, BMP4, AFM, AZF1, HOOK2, RNF8, OLA1, CYP2B6, TAS2R13, STARD5, FGGY, BFAR, PSORS1C1, OASL, AGXT, MEX3D, RAB17
